Gene list: GSE148200 4 V 2 GEMCITABINE HUMAN
Species: Homo sapiens
Database: Enrichr library RummaGEO DrugPerturbations 2025
Study: GSE148200
Set type: genes differentially expressed after treatment with a drug or compound
Resource: https://rummageo.com/

Up-regulated or higher (1337):
NFX1, VXN, CCRL2, SPAG1, DHX34, CFAP54, TIMM8A, PAPPA2, AKAP3, IQGAP1, CDCA5, NMNAT3, PLSCR1, CFAP95, CCPG1, DGKH, DCAF10, RTL9, FBXL3, IL15, DIS3, RNF146, ZNF436, LIN54, NRG3,
MIA3, KDM2A, NDFIP2, BTN1A1, PPP1R1C, DUSP19, OAZ3, SMARCA2, ADORA2A, ALG11, PUM3, ASDURF, EPPK1, MMGT1, MATCAP2, SGO2, NUTM2G, IQGAP2, NRIP3, KIF18A, MCF2, SMTN, RASD2, FAM8A1, MYD88,
MMP14, RBBP6, UGDH, COL10A1, CAMK4, HMSD, LEMD3, PRKCH, SPPL2A, YAP1, RAB27B, TMEM150A, GRPEL1, MTMR9, PIK3C3, NAP1L4, MSRB3, QPCT, TMSB10, MT1X, PLS3, WASHC4, AKR1B1, PHLDA2, HROB,
PMAIP1, LEAP2, ZKSCAN8, ARHGDIB, AJUBA, FBXO30, MCM8, FMNL2, SGCB, DPAGT1, GPR176, GPR63, TRIM11, VCP, MIB1, WT1, APOBEC3G, DCAF13, ZNF365, CARD8, PANK2, WDR75, HLA-DRA, RNF128, SCAF4,
DCDC2, ISOC1, TMED5, OSGIN2, CCN2, ATG7, ATP2B4, EAF1, SFRP1, BPI, TLR6, KRT81, ZNF586, ZNF263, ZNF672, ENPP1, FAM180A, SLC7A7, MRPL23, TSPAN13, DNAAF8, ST7L, SCN9A, YTHDF3, CFAP61,
CSRNP2, SLC7A11, SHKBP1, PTPN22, PLEKHF1, ZNF804A, DPY19L1, AMMECR1, UCN2, PANX1, APTX, TERF2IP, SLC5A3, APOBEC3B, WASF3, CRY1, AMOT, FANCF, SLC25A51, SIRAL1, ACADM, CD200, RRM1, ADGRL2, ZNF562,
CHRM3, SIGIRR, DCTN3, FBXO48, TNNC1, SACM1L, BEST4, SLC35D1, SOSTDC1, C2CD2L, GJA1, RTCA, ODAPH, TRABD2A, NDST3, CDC50A, HAUS6, ZNF552, ZNF304, LPAR4, PHRF1, KLHL15, XPO4, SH3RF1, FBXL12,
WDR26, KLRK1, GZF1, EXOG, CSTF3, DUSP10, JRKL, IKZF2, SLC6A15, KLRC2, DMWD, HTR7, ACSL4, CCDC169-SOHLH2, S100A14, APLP2, AK3, VLDLR, ANTXR2, SYNGAP1, ITPR1, VASP, TSGA10, ALDH1L2, UBA6,
GPN1, HNRNPL, TMEM54, PICALM, B3GALNT2, SHH, SLC16A6, TBP, BOLA1, LCORL, IRX3, AMOTL1, ZNF654, ZNF774, DNAH10, SRGAP2B, NPC1, SOBP, TASP1, LGALS9C, KLK10, KIDINS220, ZNF200, MASP2, KIAA1217,
SMG8, TACC1, RBMS3, PPP1R36, FOXA3, COL15A1, PPP4R3B, S100A11, DPH3, TNFSF15, SRF, UFM1, RASAL2, ARL6IP6, GADD45B, SERPINB7, TFPI, TBC1D23, EIF4G3, HMGN5, CEP128, RNF19B, DCAF12, BAZ2B, HOMER2,
ZNF267, CD82, SH2D6, ZBTB20, AGTR1, FAM171B, ENC1, PUS7L, MAP3K5, SPMIP3, TGFBR1, CD81, PTGER3, SERINC1, OVGP1, NEMP1, UBAP1, RTL3, BRCC3, ELOF1, SDE2, LRCOL1, SHB, BTBD10, TSPAN19,
MCTS1, MEIS2, SPIN4, ZUP1, FAM219A, GPATCH2L, SEPTIN11, FRS2, TIGD6, ADAMTS4, GRAMD1B, EFCAB5, SLC2A3, SLCO1B3, CHD1L, ZNF561, SPA17, TTC12, HRNR, PDK4, SYNJ2, NNT, PPP1R9A, MED28, MLLT11,
CLDN16, MMP10, MFSD2A, ALG8, KLHL20, DLX1, HUWE1, ARF4, AKAP5, CFAP36, CDC14A, MYL12A, WDR1, PLPP6, GSTA4, HDDC2, BRD10, APOBEC3D, XBP1, CEBPB, ZCCHC4, NCOA7, SH3BP5L, LPAR3, GCC2,
STARD13, EXTL1, ZKSCAN1, ERN1, FBXO10, IGF2, SNAPC3, TMEM41B, HLX, ZPR1, KCTD11, ZNF557, TET2, EPB41L5, PLEKHA3, TGOLN2, ANKRD29, SLC14A2, SLC9A7, SUGT1, NCAM1, PBX3, MITD1, GNG2, USP45,
AKAP11, PRELP, PLPPR3, ZBTB5, TPP2, BABAM2, F2RL2, VRK2, NCR3LG1, ENOX2, ANXA10, ANLN, PGM1, CCNT1, IFT74, MROH8, SMAD9, TM9SF2, MKKS, ATAD5, DYNLT1, E2F5, TBC1D31, ORC6, CREB3L4,
CCDC66, CNN3, MKLN1, ARCN1, SERTAD2, ZNF425, SYTL3, CYP26B1, FCF1, KLHL11, SLC7A4, ZNF324, NT5DC1, RIC8B, SNX25, TLN1, TAF11L11, VPS37A, ATP23, ATP2B1, FNDC3A, MAP3K7, UHRF2, RIC1, TSPEAR,
PSRC1, COG3, SPRED1, KRCC1, CD109, LGALS12, SHOC1, SPAG7, ELAVL2, CYTH4, KIF14, NBPF20, HSP90B1, SPINT2, PVR, RAPGEF2, C4orf46, TTC21B, ADGRL3, TJAP1, ACTL8, XIRP2, RANBP6, FLNA, SUCO,
SLC4A1AP, KIF4A, SPTBN1, PDPR, IFITM10, RNF111, TTF2, PHF8, GULP1, MT1A, MSX1, SCN1A, MLLT3, ALOXE3, ZNF543, ZNF689, RRP8, MAP1B, CASS4, UGGT2, RAB3GAP2, VANGL2, TMEM131L, TMX3, ADAMTSL3,
IRS2, CGN, PTGDS, DCDC2C, CMTM6, ARPC5, HINT2, CRPPA, AXL, WDR54, FHOD1, SETD7, HMBOX1, CEBPZOS, PRICKLE1, RAC2, STXBP3, ERBB4, ACSBG1, GCGR, FRMD7, TRIM36, SERPINB2, LMAN1, SEC14L3,
CRYBG1, EDEM1, CCDC93, STAMBP, CNTROB, SLC44A1, RORB, ERCC6, AP5M1, JARID2, NUP98, CDC25A, SLC9C1, ZNF550, RAP2C, MTNAP1, PLEKHA2, UBE2U, AGO3, DENND4C, PUS10, METTL4, CYLD, FGF5, CIBAR1,
NBPF10, MERTK, ALDH3A1, INO80C, FRRS1, STOML2, RPLP2, PIBF1, TRIP4, ZFC3H1, CAMK2N1, SLC30A7, RASL11A, UBAP2, COL1A2, SLC35F2, TAF13, STK39, LIMK2, TESK1, EPHA7, B4GALT1, FRYL, TENM2, ZSCAN26,
SYNRG, DDIAS, TNFAIP3, FRK, SEMA3E, FLRT3, ARK2N, EPOP, POLR1F, DCAF5, TRMT11, GTF2H1, CARD16, THAP9, TMEM263, IRGQ, CORO1C, KLK13, S100PBP, MAGT1, AKAP8L, ADAMTS3, TRIM21, HDAC9, EEF1AKMT3,
FSTL5, RSPRY1, CMKLR2, AIG1, PCDH15, ADGRG3, MIGA1, WWC2, ALPP, COL16A1, TGFB1, UST, ANKK1, SENP1, CTSD, RELB, TAF2, ZEB1, ESPL1, TRIB2, MED13, LAMA2, PPHLN1, HMMR, RASEF,
CCDC190, TMEM216, MRPL39, EHD4, MEIS3, LDB2, NIBAN1, SLC5A12, BRCA1, SYTL4, ABTB2, UQCC1, HDAC2, TDG, CAPN3, TEFM, RFX3, PPIG, HIVEP2, UFC1, MAP2K1, ZKSCAN5, PRKRA, GABRP, TENM3,
IL1RAP, CCDC62, NT5E, FANCG, GLP1R, RNF19A, BMAL1, IRAK4, ING1, MMP16, ZNF512, PALLD, PKM, KLRC4-KLRK1, APLF, ZSCAN20, C11orf91, CGAS, IFT81, SPARC, CPNE8, SIGMAR1, RUNX2, FIBP, PABIR2,
THAP10, RB1CC1, TIAM2, BECN1, MYH9, MAP1LC3B, LCTL, SULT6B1, HAUS8, CCNE1, PEAK1, TANK, HIF1A, SLC45A2, RCBTB2, DLK1, THAP6, NES, BRD2, SUSD1, RNASEH1, EPHA2, NECTIN3, UBR3, ARFGEF3,
SPEM3, KICS2, CDK14, MAFF, ASXL1, MSANTD2, DDX60L, CARS2, BTG1, YWHAZ, PLEKHA5, DLX2, BCHE, ATAD2, DRD2, CDCP1, ADAMTSL1, PTGER4, ZNF773, CYP27B1, GFOD1, FAM167A, B4GALNT1, AUTS2, DACH1,
CXADR, TRIM6-TRIM34, DST, HUS1B, LIG4, ODAD2, ITGB7, PDE10A, EPHA4, FXYD5, FAT4, SAP18, TRIM16, SYDE2, FGFR1, TMED7-TICAM2, ZDHHC2, ZKSCAN2, TGFBR2, EDEM3, DSEL, ASAH1, RAB33B, NXF1, ANP32E,
ARHGAP32, TGFB2, PIAS1, ATOSB, DDX60, TALDO1, LGALS8, PAPSS1, PPT1, TARS3, PGM2, CACNA2D1, TXNRD1, NCAPG, GPER1, LGMN, BTN2A1, MYL4, KLF1, SAMD5, CATSPER1, PLGRKT, AP1S2, CYP1B1, NFKB1,
ACO1, TNFSF8, TTC17, NDUFAF7, RTL10, HEXIM2, INTS6L, CREG1, FYRD1, C17orf67, PTCD3, ABL2, ITGB6, TVP23B, SLC30A1, PDE3A, NEDD4L, H4C15, ZKSCAN3, SNCG, TADA3, ZNF621, FSCN1, RNF34, FTH1,
SOCS2, KRT86, PRPSAP2, SATB2, SMYD2, CCDC15, HSPH1, NOTCH4, ARL6IP1, TOPORS, ITPRID2, CYBRD1, SPATA31F1, PPME1, EXTL2, MRTFA, ROCK1, DCLK2, IRAK2, PAX8, NEK11, SNAI2, UGP2, BTBD19, PLAC1,
FANCI, CNTLN, UBE2A, MORC3, SELENOK, RYR2, SMU1, RUSC2, GORAB, SYT8, CRYZL2P-SEC16B, EDIL3, CLSTN1, CIAO2B, TRIM39, PRKAR1A, ABCA10, POLR2A, THOC2, ARMC5, COL3A1, KNTC1, SELPLG, SLC39A10, NXF3,
CD59, C5AR1, NPBWR1, FUT8, NUFIP2, PRDM2, WDR20, NAAA, CCDC134, UPK1A, HAPLN4, TOMM5, SEC23B, TEX48, UACA, MECOM, HAPSTR1, PRKD3, BTN3A2, PKP4, ZNF281, FAM216A, DNAJB4, SPAG9, CLIC1,
ANKRD12, ST3GAL5, GLIPR1, MED20, ZAR1L, TNKS, FBRS, CHMP5, HRCT1, F2RL1, CD151, MARCKS, TWSG1, GLS2, PCDH9, JAG1, A2M, MFAP3L, SPATA31H1, RCSD1, STK26, CEACAM19, GALNT2, LRRC40, ARHGAP9,
AP1AR, SAXO1, FREM2, DNAJC10, GGH, KBTBD8, HSF2BP, GOSR1, SUPT20H, MT1E, CBX5, RND3, GEN1, RSBN1, LNX2, PRSS23, HSPA13, PNPLA2, P2RY10, NOX5, ANXA5, CEP295, SOWAHC, LAMB3, ACTR3,
PTPRC, PLEKHB1, TLCD4, WSB1, SLC36A4, ZNF501, YTHDC1, MRS2, TDO2, H1-2, CLSPN, TRMT10B, TMEM192, MIXL1, GRK3, SLC38A1, TMEM127, ADD3, SH3BGRL, FRMD4B, MXD1, ZKSCAN4, GRAMD2B, CIMAP1A, RGMB,
LRRTM3, ANKRD37, NRP1, SPAAR, C8orf34, ERC2, ANKRD17, MYO5B, ADAM9, SPRR2D, EFHC1, MZT1, ST18, STT3B, TEX54, SPRED2, GCNT2, ROBO4, WBP4, RAB40AL, DNHD1, PGBD1, AOC3, AHR, NAPG,
CILK1, ZNF778, SMAD3, ZNF646, SLC3A2, AMMECR1L, KIAA1549L, CEP85, EIF2AK3, EXOC8, ARHGAP23, TRMT1L, GALNT15, AOC2, OPHN1, TRAM1, TNFSF4, CARS1, ID2, CENPN, PDGFRB, FBXW10, TSSC4, MAMLD1, SNX16,
CADPS2, CDC37L1, GPAT3, PSMD14, JADE1, ARID4B, STS, IFNAR1, KLRC1, TNFSF13, PHOSPHO2, APOBEC3F, TTC39C, RPS6, BTN2A2, UBE2Q2, ZNF597, SLC7A6OS, XPR1, CLTA, KLRC4, CMC4, SOAT1, USP38, CTSL,
C2CD3, LAMA4, TTR, CEP152, GOPC, DIAPH3, COL21A1, CALB1, RNF24, TRIP11, FAM20A, DYRK3, POLR1D, ST6GAL1, SS18, MYO6, PON2, ABT1, BBX, APOC1, MSN, PLEKHB2, PML, BLTP3B, UGGT1,
IL27RA, KIAA1755, RGPD1, CTSO, GSC2, RAB23, MOB3B, KLHL2, STT3A, ATF5, SPECC1, HEY2, SBSN, DRC8, INPP4B, CCNA1, PPP1R12A, TPD52L1, IFT46, PRDX5, LAMB4, ADAM17, TTC24, CDA, RNF217,
CKS1B, RORA, DOCK9, DGUOK, IVNS1ABP, CSF1, TBX18, CPE, DENND5A, GUCY1A2, IGSF3, SNTB2, RUMY1, SPTY2D1, PDGFC, NUCB2, HIPK3, MSMO1, SHROOM3, NRIP1, OR10H1, KLK5, ADPGK, KLHL4, C12orf56,
SULF1, CSTF2, SATB1, CEP57, BLZF1, AKIRIN2, ERCC3, OR2AT4, MPZ, GLDC, MTBP, PCDHGA5, MRM1, FBXO27, CCDC80, PJA1, VCAN, CCDC82, CENPO, MMP25, DMAC1, ATF6, PLPBP, PXDNL, ARHGEF37,
BORA, OR2T7, CCDC88A, NEMP2, DDX5, STBD1, LAMP2, SLC39A9, IL34, DCP1A, PIEZO2, MT1M, TRIM38, WDR47, UTRN, DNAJC22, PTP4A1, SRGAP2C, GAS2, GASK1B, OSBPL6, ZNF114, GGPS1, GRHL2, ZNF721,
TMEM144, KIF5A, POLR3F, PHTF1, ACTN1, DNAJC3, UTP25, MSR1, NUDCD1, P2RX2, CALD1, TMEM164, NR5A2, CD55, UTP23, FMR1, EED, MIA, DBF4B, ALG5, CDK6, KCTD9, TPM2, TEX30, NARS1,
SLC35C1, COPB1, OGFRL1, ELF5, S100A10, RRAGA, IMPA1, TBC1D1, TBC1D4, FBXW7, POLGARF, MDC1, LRRC49, HELQ, TCF12, MAGI3, ZNF638, SKAP2, RCHY1, MOSPD1, ATP1A2, PDE4DIP, TMEM158, TPM4, KDM3A,
ANKRD46, ITSN1, FMN1, ZBTB49, ORMDL1, IER5, RBM4, PRND, MTRF1L, CDK15, KAZALD1, KLK6, VEPH1, ASB4, INTS6, RAP1GDS1, RIN2, LHX1, SERINC4, MEX3B, ELOVL5, RGS20, CENPL, MBNL2, GJA5,
CFLAR, ZNF195, APH1B, MEX3C, SPCS3, HHLA1, MBD1, SEC14L2, BCL9L, TNNI2, BCAT1, KLRC3, TKTL1, CCNE2, PHGDH, NAT8, AMPD2, AIRIM, TCN1, STIM1, FBXO9, AHCYL1, PIGV, SMAP2, ZCCHC7,
COL24A1, HAPLN1, ZNF280C, PHLDA3, SLC16A7, KCNG3, SMARCA5, HDIP1, CSNK1G1, LTBP3, CENPC, SIPA1L1, GOLGA8B, NMNAT1, LPXN, HTN1, SLX4IP, DNAJB14, KRT19, P4HA1, CCP110, AADAT, MYL12B, PLCXD2, SMARCA1,
S100P, LDLR, RHOBTB3, UBE3B, SIK2, SLC24A1, SCN7A, HSD17B12, ITGAV, CBL, BDNF, ZNF530, RSF1, TUBA1A, LAMC1, CERKL, ALDH1A2, OSTM1, SELENOF, KRT13, GNAL, KLK8, ANGEL2, PDP2, EYS,
ITGB3, NOAZFP, LAPTM5, BIRC3, LMO4, MRPS6, DMD, ERGIC3, UBP1, SLC9B2, MRPL52, DDIT4L, MFSD6, PLAC8, MCTP1, SLC30A6, ENY2, BCAR1, APOBEC3C, SDCBP, RFFL, LRRK1, GATA3, SLITRK3, AMPD3,
AFTPH, H2BC12, OBI1, STK24, MAP7D3, BHLHA15, ZBTB41, LURAP1L, RSPH3, ZNF317, ZC3H13, MCOLN2, PDE4A, DNAJB9, PDE3B, SACK1C, TSLIG2, BTBD3, SYN3, MCL1, RBM12B, BOD1L1, SSBP2, GFPT1, GP1BA,
HMCN1, ARHGEF39, ENTPD4, ATP6V0A2, ALG10B, EFNB2, MAN2B1, COL6A3, ARHGEF2, MED26, TICRR, SCYL2, DGKE, MARCHF7, ODR4, ATXN1L, APOBEC3H, TZMP1, CENPQ, POLR2K, IRX5, BOC, RUNX1, CABYR, CFAP58,
TOP3A, OLA1, JAM2, SOX6, EPB41L2, PTPN14, PDHX, LOC102724428, SETBP1, CEP85L, KDM7A, CDIN1

Down-regulated or lower (349):
ABLIM1, ABLIM3, ADCK2, ADGRL1, AHDC1, AHNAK2, AK1, AKR1C1, ALDH7A1, ANKRD9, ANO1, ANXA11, ANXA6, AP1S3, AP2M1, ARAF, ARF6, ARHGAP12, ARHGEF10L, ARHGEF26, ARL6IP5, ARMCX2, ARMCX6, ARMH3, ATF7IP,
ATG4B, ATN1, ATP1B1, ATP6AP2, B4GALT7, BACE2, BAIAP2, BAIAP2L1, BDH1, BMERB1, BMPR1A, BOK, BRAT1, BRF1, CABLES2, CACNG4, CBFA2T3, CCDC22, CCDC71L, CCM2L, CD276, CD40, CD47, CD9, CD99,
CFAP263, CHCHD10, CHLSN, CHMP6, CLIP2, CLMN, CMBL, CNKSR3, COPG2, COX7C, CTBP1, CTBP2, CTDSP1, CTSA, CTSZ, DBN1, DBNDD1, DBNDD2, DCBLD2, DCK, DDR1, DENND1B, DENND5B, DKK1, DNAJC19,
DNAJC5, DOCK11, DOLPP1, DPH7, DPYSL5, DSPP, DTD1, DTWD2, ECHS1, EDF1, EEF1A2, EEPD1, EGFL7, EHMT2, EIF2S3, EMC10, EN1, ENDOD1, ENTR1, EPHB4, EXOC3, EXOC6, FAAP100, FAM131A, FAM171A2,
FAM20C, FAXC, FBXL16, FGF13, FKBP3, FOXP1, FZD8, GARIN5A, GAS1, GET4, GK, GLI2, GNAZ, GNPDA1, GOLGA8H, GPRC5A, GPSM1, GRAMD4, GSN, H6PD, HELZ2, HGSNAT, HLTF, HOXB8, HRNR,
HSPA12A, HTRA1, IER5L, IFITM3, INPP5A, IQCJ-SCHIP1, ITGA6, JAG2, KCNH8, KCNJ12, KCNMB4, KCNQ2, KHDRBS3, KIFC3, KRT18, KRT8, KTN1, LBX1, LMX1B, LPCAT1, LPP, MAD1L1, MAGED1, MALSU1, MAT2B,
MCCC1, MGAT4B, MGAT5, MIMS2, MMP15, MPV17L, MREG, MRGBP, MSX2, MTSS2, MVB12B, MVP, MYCBP2, MYH14, NACC2, NADK2, NALF2, NAV1, NCS1, NDFIP1, NDUFB11, NDUFB5, NDUFB8, NEDD8, NELFCD,
NEURL1B, NFATC2, NIPAL4, NMI, NR2F1, NSMCE4A, NUP210, OSBPL2, OSMR, OTUD5, PAQR4, PCDH1, PCGF5, PDE1A, PDHA1, PDLIM5, PEAR1, PERP, PIK3CB, PIK3R1, PLCE1, PLEKHA7, PLP2, PM20D2, PMPCA,
PODXL, PODXL2, POLR2H, PORCN, PPDPF, PPFIBP2, PPP2R3A, PPP3CA, PRDM16, PRIMA1, PRKAR1B, PRKAR2B, PRKX, PRR7, PRXL2B, PSTPIP2, PTGES2, PTP4A3, PTPN12, PTPN3, PTPRA, PTPRF, PTPRJ, PWWP2B, RABL6,
RALGDS, RFC4, RIOX2, RMND5B, RNASE12, RNF130, RNF166, RNPEPL1, ROPN1L, RPL22L1, RPL35, RPL35A, RPS21, RPUSD1, RXRA, SAPCD2, SCAMP4, SCG2, SCOC, SCRN1, SELENOT, SENP2, SF3A2, SH3D19, SH3RF3,
SHANK2, SHANK3, SIRPA, SLC19A1, SLC2A4RG, SLC41A3, SLC9A3, SMOX, SNAPC4, SORBS2, SOX13, SOX8, SPTSSA, SRSF8, SSNA1, ST6GALNAC4, ST6GALNAC6, ST8SIA6, STMN3, SURF2, SYNM, TACC2, TAFA5, TANK, TBC1D25,
TBC1D9B, TBCCD1, TCF7, TFDP2, TFE3, THRA, TIAM1, TIGD5, TIMM17B, TIMP1, TIMP2, TLCD5, TMEM120B, TMEM179, TNFAIP8, TNFRSF1B, TNFRSF6B, TNS3, TOMM7, TPRG1L, TRIM59, TSPAN1, TSPAN15, TSPAN9, TTYH3,
TUB, TUBB3, TUBGCP2, TWF2, TYSND1, UBAC1, UBASH3B, UQCRQ, UROS, UXT, VAV2, VCL, VPS26B, WDFY1, WDR45, WSCD1, WWC3, WWTR1, XRCC4, XXYLT1, ZDHHC14, ZFP28, ZMIZ1, ZMYND8, ZNF219,
ZNF25, ZNF253, ZNF287, ZNF347, ZNF354A, ZNF433, ZNF440, ZNF441, ZNF443, ZNF488, ZNF558, ZNF559, ZNF625, ZNF703, ZNF709, ZNF761, ZNF765, ZNF772, ZNF799, ZNF823, ZNF829, ZNF878, ZNF879, ZSCAN18
